Set: CRCGN011_HEPG2_24H:F23
Species: Homo sapiens
Database: Harmonizome dataset Carcinogenome Chemical Perturbation Carcinogenicity Signatures
Description: prednisolone 2.48 um perturbation at 24 h in HEPG2 (Carcinogenome)
Set type: small molecule perturbation
Association: gene-small molecule perturbation associations by differential expression of gene following small molecule perturbation
Measurement: gene expression by L1000 assay

Increased expression (30):
CARMIL1, MAMLD1, ABCC5, P4HTM, PLS1, CCL2, KCNK1, RAB21, NFKBIA, DYNLT3, COL11A1, VAV3, TBK1, CLDN1, CEBPZ, DDIT4, NSDHL, ANKRD46, CCNF, DIPK1A, GPATCH8, HAGH, SLC2A8, MAGEA6, CLOCK,
TCFL5, SMAD3, CHN1, GPX3, GSTZ1

Decreased expression (40):
ZNF586, CCNB1, CNDP2, NT5DC2, POLR2I, SLC35F2, IARS2, LDHD, CDC20, MRPS2, PPP2R3C, PCCB, PCNA, SCAND1, OXA1L, PKIG, TLCD3A, HEATR1, GDF15, WDR62, HLA-DMA, ERC2, LCN1, COX6B1, TNFAIP8L2-SCNM1,
VASP, MAP4K4, ERBIN, RRP12, ANPEP, MILR1, PTGDR, RCBTB2, GYPC, LSM5, TRIM6-TRIM34, CCNH, EIF5, RTP4, PELI1
